Organism: Homo sapiens
Source: Harmonizome dataset CMAP Signatures of Differentially Expressed Genes for Small Molecules
Set type: small molecule perturbation
Association: gene-small molecule associations by differential expression of gene following small molecule perturbation
Measurement: gene expression by microarray

Increased expression (99):
- ABCG1 (ATP binding cassette subfamily G member 1)
- ADM (adrenomedullin)
- ADRB2 (adrenoceptor beta 2)
- AGTR1 (angiotensin II receptor type 1)
- ALAS1 (5'-aminolevulinate synthase 1)
- ANGPTL4 (angiopoietin like 4)
- AQP3 (aquaporin 3 (Gill blood group))
- ARG2 (arginase 2)
- ASMTL (acetylserotonin O-methyltransferase like)
- BAMBI (BMP and activin membrane bound inhibitor)
- BMERB1 (bMERB domain containing 1)
- BRINP2 (BMP/retinoic acid inducible neural specific 2)
- CCN1 (cellular communication network factor 1)
- CCN2 (cellular communication network factor 2)
- CDC42EP3 (CDC42 effector protein 3)
- CDKN1A (cyclin dependent kinase inhibitor 1A)
- CDKN2D (cyclin dependent kinase inhibitor 2D)
- CFAP69 (cilia and flagella associated protein 69)
- CORO1A (coronin 1A)
- CREB3L1 (cAMP responsive element binding protein 3 like 1)
- CRISPLD2 (cysteine rich secretory protein LCCL domain containing 2)
- CTH (cystathionine gamma-lyase)
- CXCR4 (C-X-C motif chemokine receptor 4)
- CYFIP2 (cytoplasmic FMR1 interacting protein 2)
- DENND3 (DENN domain containing 3)
- DNAJC12 (DnaJ heat shock protein family (Hsp40) member C12)
- DUSP1 (dual specificity phosphatase 1)
- DUSP10 (dual specificity phosphatase 10)
- EFNA3 (ephrin A3)
- EFNB2 (ephrin B2)
- ELF3 (E74 like ETS transcription factor 3)
- FABP4 (fatty acid binding protein 4)
- FADS3 (fatty acid desaturase 3)
- FYN (FYN proto-oncogene, Src family tyrosine kinase)
- GFPT2 (glutamine--fructose-6-phosphate transaminase 2)
- GLS (glutaminase)
- GMCL1 (germ cell-less 1, spermatogenesis associated)
- GTF2B (general transcription factor IIB)
- H1-0 (H1.0 linker histone)
- H1-10 (H1.10 linker histone)
- HOXA1 (homeobox A1)
- IL1RAP (interleukin 1 receptor accessory protein)
- IRF6 (interferon regulatory factor 6)
- IRS2 (insulin receptor substrate 2)
- KAZN (kazrin, periplakin interacting protein)
- KCNJ2 (potassium inwardly rectifying channel subfamily J member 2)
- KIF5C (kinesin family member 5C)
- LMCD1 (LIM and cysteine rich domains 1)
- MAK (male germ cell associated kinase)
- MAP2K3 (mitogen-activated protein kinase kinase 3)
- MATCAP2 (microtubule associated tyrosine carboxypeptidase 2)
- MEGF9 (multiple EGF like domains 9)
- MERTK (MER proto-oncogene, tyrosine kinase)
- MLF1 (myeloid leukemia factor 1)
- MMP1 (matrix metallopeptidase 1)
- MMP16 (matrix metallopeptidase 16)
- NEDD4L (NEDD4 like E3 ubiquitin protein ligase)
- NEDD9 (neural precursor cell expressed, developmentally down-regulated 9)
- NEU1 (neuraminidase 1)
- NR4A2 (nuclear receptor subfamily 4 group A member 2)
- PCDH9 (protocadherin 9)
- PDE4DIP (phosphodiesterase 4D interacting protein)
- PI4K2A (phosphatidylinositol 4-kinase type 2 alpha)
- PLK2 (polo like kinase 2)
- PLPPR4 (phospholipid phosphatase related 4)
- PMAIP1 (phorbol-12-myristate-13-acetate-induced protein 1)
- PRKAR2B (protein kinase cAMP-dependent type II regulatory subunit beta)
- PTGER4 (prostaglandin E receptor 4)
- RAB11FIP1 (RAB11 family interacting protein 1)
- RAI2 (retinoic acid induced 2)
- RETREG1 (reticulophagy regulator 1)
- RGCC (regulator of cell cycle)
- RGL1 (ral guanine nucleotide dissociation stimulator like 1)
- RGS4 (regulator of G protein signaling 4)
- RNF19B (ring finger protein 19B)
- RNF24 (ring finger protein 24)
- SERPINI1 (serpin family I member 1)
- SH3GL2 (SH3 domain containing GRB2 like 2, endophilin A1)
- SH3GL3 (SH3 domain containing GRB2 like 3, endophilin A3)
- SLC25A44 (solute carrier family 25 member 44)
- SLC30A1 (solute carrier family 30 member 1)
- SNAPC1 (small nuclear RNA activating complex polypeptide 1)
- SORBS1 (sorbin and SH3 domain containing 1)
- ST3GAL5 (ST3 beta-galactoside alpha-2,3-sialyltransferase 5)
- STC1 (stanniocalcin 1)
- STUM (stum, mechanosensory transduction mediator homolog)
- SYT1 (synaptotagmin 1)
- TAOK3 (TAO kinase 3)
- TBPL1 (TATA-box binding protein like 1)
- TMSB15A (thymosin beta 15A)
- TNFSF9 (TNF superfamily member 9)
- TPMT (thiopurine S-methyltransferase)
- TRAFD1 (TRAF-type zinc finger domain containing 1)
- TUBB2B (tubulin beta 2B class IIb)
- TUFT1 (tuftelin 1)
- USB1 (U6 snRNA biogenesis phosphodiesterase 1)
- USP20 (ubiquitin specific peptidase 20)
- WDR19 (WD repeat domain 19)
- ZFP36 (ZFP36 zinc finger CCCH-type)

Decreased expression (100):
TARBP2 PIAS3 KEAP1 TOE1 MEPCE DNAJC7 LRIF1 COIL MTARC1 SCAF8 SETD1B COA7 CLCF1 NLRX1 LIF BCAR3 POGK MSL1 CASD1 HIRIP3 NRIP1 KLF11 NME6 RIN2 EMG1
ZNF239 ZNF85 EOGT E2F8 PARP12 PEF1 CCDC59 ZC3H4 CUL1 NR2C2 ADNP FST HEMK2 DCTN4 TGFB1I1 SLC61A1 CHST10 KLHL27 INPP5E NFKB1 PLPP3 ETV4 ZBTB3 HAS2 STXBP3
INHBB SIM2 FOSL1 FJX1 INTS14 SMPDL3A USP21 ACTMAP RBM39 LRRC41 SRSF4 PHF11 MCRS1 TRIB3 ZNF33B RPAP1 LPAR1 ARSJ MPDU1 PLAU SMAGP KIF14 NINJ1 ACIN1 WDR74
TMED1 CTCF ADORA2B LHX6 TUBGCP5 MISP GBX2 ZCCHC10 VEGFC PCGF1 RCOR3 URGCP ZNF692 LUC7L2 SFMBT1 HMGA2 SMYD5 NMI CBR3 LMNB1 TNFRSF12A CDC7 KMT5B RBM22 BCL7A

Gene list: trichostatin A-6340
